Organism: Homo sapiens
Source: Harmonizome dataset LINCS L1000 CMAP Signatures of Differentially Expressed Genes for Small Molecules
Set type: small molecule perturbation
Association: gene-small molecule associations by differential expression of gene following small molecule perturbation
Measurement: gene expression by L1000 assay

Increased expression (180):
SELENOP, SYT1, ADAM28, CCL5, COL4A1, PBXIP1, SYNE3, CXCL13, EXOSC4, PDGFC, SLC38A2, MARCKS, COL11A1, GNG11, MAGED1, TPP1, TPM1, CST1, C1QA, EDEM1, CCNG2, PIK3IP1, ATP6V1D, CCDC92, DDX3Y,
1060P11.3, IL7R, FMO3, SLC26A2, FOXO4, NPR3, CTDSP2, RPS4Y1, PLS3, LAMP2, PLIN2, HTATIP2, GREM1, H2BC5, TSC22D3, NELL2, STAT4, HGSNAT, ABCG1, THY1, PGRMC2, ZNF91, CDH11, TP53I3, AGR2,
TXNL4B, HMOX1, SNHG32, NRGN, EHD3, SYT17, RASGRP1, TBC1D16, SEL1L3, SH3BGRL, SGCB, NID1, SLC7A11, ZMIZ1, IRF9, CCN2, CDK19, GALC, CDC42EP3, PLPP1, GMPR2, CCNB1IP1, PIGB, THBS2, FGG,
IDS, COL1A1, ELOB, LAMP1, YPEL5, LBH, POSTN, AAMDC, DNAJC12, COL1A2, DAXX, PDCD4, IGFBP4, EAPP, ABCC3, NNMT, THBS1, CDK14, SORBS2, BGN, IRAG2, COL5A2, PDZK1IP1, SERPINB9, HDAC6,
AMIGO2, GIMAP4, CPD, COL3A1, LHFPL6, F2R, CALCRL, TSPAN13, ZNF589, ADGRF5, MAPT, EGFL6, SFTPB, PLXNB2, TMT1A, CHAC1, NUAK1, EIF2AK1, INHBB, ANK3, ABHD4, H2AC6, POLD4, DDB2, CHST15,
CD46, ITGBL1, FAM171A1, IGBP1, MTA1, SFTPA2, APOBEC3G, DEFB1, SHC1, ADAM10, ITGAV, VAMP1, GZMA, OPN3, MAFB, IRS2, DYNLT3, ASMTL, FLRT2, COL5A1, SLC2A10, IFI6, PAWR, ARL6IP5, CHST1,
CAMK2N1, SLC9D1, SCNN1A, CCPG1, EIF1AY, NEDD9, CCN1, CLGN, TNS3, QPCT, CDKN1B, ASPN, HSD17B11, HMG20B, WDTC1, NEBL, SLC7A7, PDGFD, BEX1, CD99, MXRA5, FN1, MAGED2, C6orf62, KLF9,
EGR1, SKAP2, MS4A1, RGS1, TM7SF2

Decreased expression (225):
ABHD6, ADAMTS1, ADGRL2, ADRB2, AEBP1, AGPAT5, AGT, AK4, ALDH1A2, ALDH1A3, ALOX5, AQP3, ARPP19, ATP1B1, ATP1B3, AZGP1, BACE2, BCAT1, BNIP3, C1QBP, CA12, CALM1, CALML5, CAPN2, CCL2,
CCL20, CCND2, CD47, CDC25A, CDC25B, CDC42, CDC6, CEACAM1, CEACAM6, CENPU, CHI3L1, CHIC2, CKS2, CLDN3, CLU, COL6A2, COL9A3, CPB1, CSF2RB, CTSH, CTSZ, CXCL1, CXCL8, CYTL1, DES,
DLD, DLK1, DNAJC9, DSCC1, DTL, DUSP5, EDNRB, EFEMP1, EIF4A1, EIF5, ENPP2, EPB41L4B, EPHA3, ESR1, EZH2, FABP1, FABP5, FABP7, FAM107A, FAM162A, FANCI, FANCL, FCER1A, FGFBP1, FGFR3,
FOSL1, FOXG1, FST, FXYD6, G0S2, GALE, GATA6, GCH1, GEM, GINS1, GINS2, GLDC, GNA15, GOLGA8A, GOLGA8B, GPC3, GPM6B, GPRC5A, GYG1, H2BC8, H4C3, HAL, HBEGF, HILPDA, HK2,
HLA-DQA1, HSPB8, HSPD1, HSPH1, IFRD2, IGFBP1, IGFBP3, IGFBP5, IL13RA2, IL1RN, IL6R, INSIG1, KANK1, KCTD12, KLF4, KLK11, KLK5, KLK6, KRT15, LGALS3BP, LIPG, LMO4, LRRN3, MALL, MAPK13,
MATN2, MBD2, MCM10, MCM2, MCM4, ME2, MELK, MRPL12, MYH11, NBL1, NFIB, NOLC1, NR1H2, NRCAM, OLFM1, OLFM4, PAICS, PCNA, PCOLCE2, PDE4B, PDGFRA, PGM1, PHLDA1, PIP, PLA2G2A,
PLAC8, PLEKHJ1, PLN, PLP1, PLTP, PMP2, PMP22, PNMA8A, PNP, POLE2, PPA1, PPIB, PPIF, PROM1, PRSS3, PSMG1, PSPH, PTGDS, PTPRN2, PTPRZ1, QKI, RFC2, RGS2, RIOX2, RNF138,
RPS6KA1, RRAGD, RUBCNL, S100A10, S100A9, S100B, SCD, SCGB2A2, SCRG1, SERHL2, SERPINB2, SFRP1, SLC27A2, SLC43A3, SLCO4A1, SLN, SOX9, SPINK1, SPON1, SRI, STAR, STC1, STK26, SYCP2, SYNCRIP,
SYNM, TCL1A, TEX10, TEX2, TFRC, THBD, TLR4, TM4SF1, TMEM158, TNC, TOP2A, TPD52L1, TPSAB1, TPSB2, TRIP13, TUBB6, TUBG1, TYMS, TYRP1, UGCG, UNG, USP1, VSIG4, WWTR1, XIST

Gene list: BRD-K02708799_GSK-1059615_HCC515_24_h_1.11_um
